Organism: Mus musculus
Source: Enrichr library HDSigDB Mouse 2021
Set type: gene signatures collected for Huntington's disease research
Resource: https://www.hdinhd.org/

Genes (884):
Abhd14b, Abhd4, Abi3, Ablim1, Acap1, Accs, Actg2, Acvr1c, Adam28, Adamts8, Adamtsl4, Adap2, Adcy7, Adcy8, Adgrg6, Adprh, Adra2a, Adtrp, Afap1l2, Aga, Agmo, Ajap1, Ak4, Alcam, Aldh1b1,
Aldoa, Aldoc, Alox5ap, Amacr, Amigo2, Amz1, Ang6, Angptl7, Ankrd35, Ano5, Anxa11, Anxa2, Anxa8, Aoah, Apln, Apoc1, Apol6, Arf4, Arfgef3, Arg2, Arhgap30, Arhgap36, Arhgdib, Arhgef16, Arhgef37,
Arhgef5, Arid3c, Ark2c, Arl4a, Asic1, Asic2, Asns, Ass1, Atp10a, Atp13a2, Atp1b4, Atp2b3, Atp6ap2, Atp8a2, B3galt2, B4galt1, Babam2, Bace2, Bahcc1, Bbof1, Bche, Bean1, Best1, Bex3, Bex6,
Bhlhe40, Birc7, Bmp1, Bmp4, Bst1, Btc, C1ql3, C1qtnf3, C8g, Cabyr, Cacna1i, Cacna2d3, Cadps, Cadps2, Calca, Calhm6, Camkk1, Capsl, Card6, Casp4, Cav2, Ccdc110, Ccdc80, Ccin, Ccl11,
Ccl5, Ccn1, Ccn5, Ccpg1, Cd274, Cd72, Cd82, Cd96, Cd99l2, Cdc50b, Cdh10, Cdh3, Cdkl4, Cdkn1c, Cds1, Cebpzos, Cerkl, Ch25h, Chac1, Chchd2, Chgb, Chmp4c, Chn2, Chst15, Chst5,
Chsy3, Cilp, Cited2, Cldn1, Cldn16, Clic3, Clic5, Cmpk2, Cmtm8, Cntn1, Cntn4, Cntn5, Cntn6, Col11a1, Col25a1, Col4a1, Col4a2, Col4a4, Col5a1, Col5a2, Col6a6, Col8a1, Colgalt1, Corin, Coro2a,
Cpa4, Cpn2, Cpne5, Cpvl, Cpxm2, Crtac1, Crybb1, Csf1, Csf1r, Csf2, Csf2ra, Cspg4, Csrp1, Csrp3, Cst7, Cth, Ctsw, Cyp11a1, Cyp26a1, Cyp26b1, Cyp2s1, Cyp39a1, Cyth4, Dact1, Dcaf12l1,
Dcaf12l2, Dcbld1, Ddit4, Degs2, Dennd1c, Depp1, Deptor, Des, Dgat2, Dgkk, Dleu7, Dlx5, Dmgdh, Dmkn, Dmtn, Dnajc12, Dnajc15, Doc2b, Dock9, Dok6, Dpp4, Dqx1, Dsc1, Dsc2, Dsg2,
Dtx2, Dusp14, Dync1i1, Dysf, Ece2, Ecscr, Edil3, Eef2kmt, Egfl6, Ehd4, Eif4ebp1, Eif5a, Elfn2, Ell2, Emb, En1, Enpp4, Enpp5, Epcam, Epha3, Ephx2, Eps8l2, Epyc, Ermn, Esrp1,
Esrp2, Ets2, Evi2, Evi2a, Exph5, Extl1, F8, Fabp4, Fabp6, Fahd2a, Faim, Fam110c, Fam162a, Fam78a, Fbxl22, Fbxl8, Fbxo15, Fbxo39, Fbxw10, Fbxw4, Fermt1, Fgfr4, Fkbp5, Fkbp7, Flnc,
Fmnl1, Fmo3, Fndc1, Fntb, Foxd1, Foxs1, Fras1, Frk, Frmpd4, Ftsj1, Ftx, Fut4, Fzd6, G0s2, Gabbr2, Gabra2, Gabra3, Gadd45b, Galc, Galnt13, Galnt18, Galnt3, Galnt6, Gapdhrt2, Gas5,
Gas6, Gask1b, Gbp11, Gbp2b, Gbp7, Gdf6, Gemin7, Gfra1, Gja5, Gjb2, Gjb6, Gjc2, Glis2, Glp2r, Glrb, Gna14, Gng11, Golga7b, Gopc, Gpc5, Gpr132, Gpr18, Gpr20, Gpr68, Gpr85,
Gpr87, Gprin2, Gprin3, Gpsm3, Gpx8, Grap, Gria4, Grm1, Gsap, Gsn, Gsta13, Gstm2, H2aj, H2bc18, Hacd4, Hapln1, Hax1, Hbegf, Hccs, Hck, Hcst, Hephl1, Herpud1, Hhat, Hic1,
Hmx2, Hmx3, Hotairm1, Hoxa1, Hoxa3, Hoxa4, Hoxa5, Hoxa6, Hoxa7, Hoxb6, Hoxb9, Hoxc4, Hoxc5, Hoxc6, Hoxc8, Hpse, Hsd17b6, Hsf2bp, Hspa1l, Hspa2, Hspb6, Hspb7, Hspb8, Htr1d, Htra3,
Hyls1, Iah1, Ica1, Icam1, Ifitm10, Igfbp3, Igfl3, Il12rb1, Il13ra1, Il1rap, Il20rb, Il27ra, Il2rb, Il4i1, Il7r, Inhbe, Insc, Insig1, Iqank1, Irx1, Isl1, Islr, Ism2, Itga11, Itga4,
Itgb2l, Itgb5, Itgb6, Itih3, Itih5, Itpr3, Jak3, Jazf1, Jchain, Jdp2, Jmjd6, Jph2, Kank4, Kcnd2, Kcne4, Kcnh1, Kcnj15, Kcnj5, Kcnmb1, Kcns1, Kctd11, Kctd14, Kif16b, Kif26b, Kif6,
Kiss1, Kiz, Klc3, Klf10, Klf14, Klf17, Klhl31, Klrd1, Krt18, Krt4, Krt5, Krt7, Krt8, Krt81, Krt83, Krt86, Ksr2, L1td1, Lactb, Lama2, Lamc2, Lamc3, Lamp3, Lancl3, Laptm5,
Lbh, Lcp1, Lcp2, Ldb3, Ldlr, Lfng, Lgals8, Lgmn, Lgr5, Lgr6, Lhb, Lhfpl1, Lhx1, Lhx9, Lims2, Lingo2, Lipt2, Lmcd1, Lmod1, Loxl4, Lpar5, Lrmda, Lrrtm4, Ltb, Lum,
Ly75, Lysmd2, Macrod1, Maged1, Mamld1, Map1lc3b, Map3k7cl, Mars1, Matn3, Matn4, Mctp2, Mdga2, Me1, Med14, Mei1, Meis3, Meox1, Mest, Mettl26, Mfap2, Mfap4, Mfap5, Mgst1, Mgst2, Mid1ip1,
Mif, Mir22hg, Mlh3, Mmp10, Mmp14, Mmp24, Mmp28, Mmp3, Mmp9, Mmrn2, Mok, Mov10l1, Mpp7, Msr1, Mthfd2, Mtln, Mybl1, Mydgf, Myh11, Myl10, Myl12b, Myl2, Myl7, Myl9, Mylk2,
Myo18b, Myo3a, Myof, Myom1, Myom3, Myrf, Nans, Nbdy, Ncf2, Ndst1, Ndst3, Ndufa12, Ndufaf2, Ndufb11b, Nefm, Nek7, Neto1, Ninj2, Nipal1, Nipal2, Nipal4, Nkain2, Nkx2-1, Nkx2-2, Nkx3-1,
Nkx6-1, Nlrx1, Nmral1, Nnmt, Nomo1, Nos2, Nos3, Npc2, Nptxr, Npy1r, Npy4r, Nr3c2, Nr5a2, Nrbf2, Nrk, Nsun5, Nt5dc1, Ntf3, Ntn5, Ntng1, Ntrk2, Nucb2, Nudt18, Nup62cl, Nupr1,
Nxf3, Nxph3, Ociad2, Odad2, Ogn, Olah, Omd, Oplah, Oscar, Otogl, P2rx1, P2rx5, P3h1, P3h4, P4ha2, P4ha3, Padi1, Palmd, Pappa2, Paqr5, Parm1, Parvg, Pbdc1, Pcdh10, Pcdh11x,
Pcdh15, Pcdhga6, Pced1b, Pck2, Pclo, Pcsk1, Pcsk9, Pctp, Pde11a, Pde4a, Pde6a, Pdgfc, Pdzd2, Peg10, Perp, Pgbd5, Pgk1, Pgm1, Phf11c, Phgdh, Phka2, Piezo2, Pik3ap1, Piwil4, Pja1,
Pkdcc, Pkib, Pknox2, Pkp1, Pkp2, Pla2g4c, Plau, Plcg2, Plek2, Plekhn1, Plod2, Plp2, Plxdc2, Pmaip1, Pmm2, Podnl1, Pou2f2, Pou2f3, Ppic, Ppme1, Ppp1r13b, Ppp1r13l, Ppp1r3c, Ppp4r4, Prdm1,
Prdx4, Prelp, Prg4, Prickle1, Prickle3, Prkch, Prlr, Prr15, Prrg1, Prrg4, Prss22, Prss35, Psat1, Psca, Psd4, Pter, Ptgdr2, Ptgds, Ptgr1, Pthlh, Ptk7, Ptpn22, Ptpn3, Ptprb, Ptprr,
Pudp, Pwwp3b, Pxdn, Pycr1, Qpct, Rab15, Rac2, Rapgef3, Rapgef5, Rarres1, Rasgef1a, Rasgrp3, Rassf5, Rassf7, Rbck1, Rbks, Rbms3, Rcan1, Rcan2, Rem1, Reps2, Rerg, Rflna, Rfpl4b, Rgs16,
Rgs18, Rgs9, Rhbdf2, Rhd, Rhoh, Rims1, Ripply3, Rnasel, Rnf125, Rnf135, Ros1, Rph3al, Rprm, Rps6ka2, Rps6ka6, Rrad, Rtl3, Rundc3b, Rusc2, Rxfp1, S100a14, S100a5, S1pr5, Saa2, Sack1b,
Sack1h, Saxo4, Scarf1, Scel, Scin, Scn7a, Scn9a, Scx, Sec61g, Sema3d, Sema3f, Sema7a, Serpinb9h, Serpine2, Serpinh1, Sfrp5, Sh2d2a, Sh2d4a, Sh3gl3, Shisa2, Shisal1, Shroom4, Sik1, Sirt4, Six1,
Six6, Skap2, Slc13a5, Slc15a5, Slc16a3, Slc16a5, Slc19a3, Slc1a1, Slc22a15, Slc25a21, Slc28a3, Slc29a1, Slc2a3, Slc30a2, Slc3a2, Slc4a4, Slc5a10, Slc6a9, Slc7a5, Slc7a7, Slc9a7, Slco2a1, Slco4c1, Slitrk1, Slx1b,
Smco4, Smpdl3b, Smyd3, Snap25, Sncg, Snhg15, Snx16, Sp6, Spag4, Spink1, Spint2, Spns3, Spon1, Spryd3, Spryd7, Sptb, Sptbn5, Sptlc3, Spx, St3gal5, St6gal2, Stac, Stard8, Stc2, Sugct,
Sult1e1, Susd2, Susd3, Susd4, Sv2c, Syk, Syn3, Synpo, Synpo2, Syt1, Syt10, Syt13, Syt15, Syt6, Tacr1, Tacstd2, Tagln, Tax1bp3, Tbc1d2, Tbx10, Tcea3, Tceal8, Tceal9, Tec, Tenm2,
Tesl2, Tesmin, Tfpi2, Tgfbi, Thrb, Tie1, Timp3, Timp4, Tll1, Tlr5, Tm4sf1, Tm6sf1, Tmc3, Tmed9, Tmem106a, Tmem143, Tmem144, Tmem184a, Tmem220, Tmem233, Tmem267, Tmem35b, Tmem37, Tmem47, Tmprss2,
Tnf, Tnfaip8l3, Tnfrsf10b, Tnfrsf8, Tnfsf18, Tnfsf9, Tnip3, Tnr, Tns1, Tpd52, Tpd52l1, Tpi1, Tpk1, Tpm1, Tpst2, Trank1, Treml2, Trim43c, Trim6, Trpc4, Trpc5, Trpm2, Tshz2, Tspan8, Tubb6,
Tuft1, Txnip, Tyrp1, Tyw1, Ubqln2, Ucp1, Ulbp1, Unc5b, Unc5c, Unc5d, Usp25, Vegfc, Vsig8, Vstm2l, Vstm5, Vwa2, Vwc2, Vwde, Wnk4, Wnt10a, Wnt4, Wt1, Xaf1, Xbp1, Xdh,
Xirp1, Xk, Xylt2, Yif1a, Yipf2, Zfand1, Zfas1, Zpld1, Zswim4

Set: Genes Down-Regulated In HD Vs Normal APCs GSE105041
Study: GSE105041
